Organism: Homo sapiens
Source: Harmonizome dataset Sci-Plex Drug Perturbation Signatures
Set type: drug perturbation
Association: gene-drug perturbation associations by differential expression of gene following drug perturbation
Measurement: gene expression by RNA-seq

Increased expression (500):
GAPDH, CA12, ALDH3A1, FTL, PKM, KRT81, AKR1B10, AKAP12, ALDH1A1, MAP1B, RPL15, BSG, ANXA1, BAIAP2L1, TPI1, MYO1E, DCBLD2, UBL4A, TMSB10, GNPDA1, MYADM, RPS8, NRG1, SLC7A11, HSP90AA1,
AGR2, EML4, AKR1C3, ASPH, SUMF1, RPLP0, ARHGDIA, CAVIN1, OPHN1, LRP10, S100A6, FAM107B, DUSP16, FDPS, RNF38, CEACAM6, CHD3, RGS17, ARL4C, BAZ1A, REXO2, DGKD, PRPF8, EREG, AP1S3,
RPS6KA3, AKR1C2, MTPN, RTN4, ZFHX3, RPLP2, TRIP12, CD81, RPLP1, RPL28, PAPSS2, LRRFIP1, ZBTB38, CLIP1, LOC112694756, TNFRSF1A, ACOT7, KRT7, ENO1, ACTN4, SCAF11, RPL13A, ERRFI1, C1RL, TRIM28,
SRC, PTMS, GRAMD1B, MCU, APTX, SMOX, RPS5, JUP, PTGR1, MVP, PA2G4, SH3PXD2A, G6PC3, MINK1, TPM2, ANXA2, SLC35F5, PRKCA, FTH1, PITPNA, ABHD12, PDLIM5, METTL8, MPZL1, AP2B1,
DSCAM, LIMCH1, CST3, RPL38, EIF4G2, GDI2, PSMC4, PLXNA2, RHOA, ENOSF1, SMAD2, RALGPS2, IPO7, RPL8, KRT19, PYGB, LGALS1, UGDH, BMP6, RPS2, DNAJC1, YWHAZ, TAF15, ENAH, ARHGEF12,
PLOD2, ABLIM1, SLC35B4, YWHAB, ARID4A, LCOR, MAP3K5, KHDC4, FAM193A, BTN3A3, VPS53, GBE1, CDC42BPB, GPAA1, ATXN1, INPP4A, CCT3, NHSL1, ARPC1B, FAM222B, RACK1, MYO5A, MYEOV, TNKS, ACLY,
FKBP15, PPP3CA, AGO3, HERC4, SCD, TAGLN2, BZW2, PPFIA1, NIBAN2, BAG1, WASF2, LYN, RDH10, FKBP3, BTRC, CLMN, ATP2B1, TSEN2, TTC19, UIMC1, TRAPPC8, KATNBL1, SMARCA1, AAK1, TOP2B,
CRIM1, P4HA1, CEP170, EIF5AL1, ETV4, ADAM9, CHLSN, MARK2, PLOD3, IL18, EFR3A, TMEM205, USP32, HMGB1, SEZ6L2, IQSEC2, AREG, IER5L, LPIN1, GSE1, CCT2, CCNY, EMP3, OAZ1, SOX4,
TJP1, UBE2Q2, LUZP1, CBX5, CEBPZ, MTMR9, ARHGAP21, WDR33, JARID2, CYP20A1, DSTN, RASSF8, JOSD2, MRPS27, EHD2, GPC1, ACAP2, GPX2, RASA2, PBX3, RAI14, RAB40C, FAM13A, CREB1, RPS7,
GIPC1, ERLEC1, NAA25, DSTYK, HYCC1, SH3PXD2B, PDS5B, CDC123, PRR11, MAP2K2, AKR1C1, RPS21, RPS14, TSPAN14, KLF13, IPO9, FXR1, C1orf159, RNASEH1, USP7, MAP3K11, TUBB, ERC2, NEDD8, SERPINE2,
BUD23, PRMT3, PTGS2, RPS11, RPL18, TNPO1, PON3, MRPS18B, PHF20L1, RPS18, VPS39, NBEAL1, PLSCR1, UBASH3B, UEVLD, HDAC1, PAICS, IFNAR1, C2CD3, ZNF146, CYBA, WIPI2, ELOB, CCM2, PPP2CB,
NR2F2, ANKRD28, RPS3, UBB, WSB1, DMTN, SMOC1, ATL3, ZCCHC7, JAK1, MORC2, TANC2, VASP, ABHD18, NAA10, ANAPC7, HSF1, U2SURP, ZFYVE1, GALNT11, RHOB, YWHAQ, SLX4IP, AP3B1, ITGB5,
ZRANB2, IGFBP6, TFPI, TPM3, JMJD1C, DDX52, RPL18A, HCFC1, TTC3, SET, PROCR, TOM1L2, PEMT, GPRIN3, SSH1, NICOL1, TRIM9, TM7SF3, HIPK3, MED19, PFKFB3, MFSD11, TNFAIP8, KLF6, PPM1G,
PCNX1, INTS7, MTMR1, VPS13A, MRPL19, BMPR1A, CAPNS1, ZC3HAV1, NEK4, TMEM97, CCT6A, SNX9, HRNR, SSNA1, ZFP64, SERBP1, UBAC2, TAMM41, ODR4, RETREG3, CHCHD3, PSMB7, S100A4, SP3, AHCYL1,
ARHGAP12, ARHGEF2, PTPN11, MYL6, LDHA, EFL1, PLAAT3, SVIL, GUSB, PNO1, BRK1, ACTR1A, WDFY1, KMT2E, POLR3A, FDFT1, ZZZ3, PLA2G4A, GAN, CLIC4, RPGR, CEP83, HDGFL3, ANKRD27, HERC2,
TAF1, NR2F6, ZNF367, PLD3, NUP133, NRF1, RPS9, STK4, CDK12, RUVBL1, BCAP29, CDKL5, PFKP, HILPDA, CRK, COL4A4, TAOK1, KLF7, ATP13A3, ZYX, GPBP1L1, SLC38A10, SF3A2, SCRN1, ANK2,
PMPCA, CSNK1A1, ANKH, PSMB5, RBM41, RNPEPL1, PSMA4, USP53, MDFIC, NF1, NFKBIB, AKR1B1, BRD2, SETD2, PON2, SUMF2, POLE4, SLC27A5, UCK2, TMED2, LRPAP1, OGDH, CAPN1, SNRNP200, FBXO9,
CORO1B, ARRB2, RBPMS, ACSL4, RAPGEF2, ACBD6, DHX40, CD164, SLC27A4, TUBA1A, VCP, RPS23, GADD45GIP1, FADS2, DHRS3, TSKU, RAB3GAP1, FKBP10, NOTCH3, PCLO, PTP4A2, NIPA1, APOO, PRR14L, PHACTR4,
PTEN, ESF1, LHFPL2, HINT1, LONRF2, POLD4, TMEM248, KARS1, ARFGAP3, FTO, RBM33, SANBR, PPP2R5E, UQCRC1, HABP4, BCL9L, PLP2, FSTL4, CDC50A, IGF2BP3, TRAPPC1, NCBP1, SEPTIN7, CYFIP1, KDM1A,
CD24, PPTC7, PPP3CB, PKD1, SLC44A1, TRIM27, PLEKHH3, YWHAH, EMSY, FPGS, SLC25A1, RNF213, ABCB8, EIF3D, COA3, FBXO36, MSMO1, SEC62, RABL6, PPP2R2C, TUT7, CEMIP, NETO2, BCAP31, RPS4X

Decreased expression (500):
ABCC3 WWOX TNS3 MTUS1 KRT8 RAB10 KRT18 PCDH9 PDE4D NFIA SLC7A5 CYP24A1 NFAT5 TMOD3 SIPA1L3 DAPK1 PARD3 THSD7A CACNA1D GRAMD1A CLU SMYD3 ASAP1 ZBTB20 ATP2A2
PRKDC HIF1A USP34 SYT1 CNTN1 ARHGAP26 SRGAP1 GLIS3 SLC12A2 FN1 CMIP EHBP1 HSP90B1 MKI67 MUC5AC CENPF TPM4 RORA SPIDR GLG1 NT5C2 MYOF ITGB1 ASPM RSF1
ARID2 WWC1 MDM2 ACTG1 DENND5B RABGAP1L MED13L MYO10 CTSD GCNT2 GPC6 AKAP13 ABCC4 PATJ GPRC5A VEZT NUFIP2 SPATS2 ATXN2 STX8 RNF19A BCL2L1 LGR4 ARHGEF28 CYRIB
BICD1 AKAP9 FHIT ELMO1 PTPRJ IMMP2L EXOC6B FAF2 NEO1 GSR PDIA3 TMCC1 EPHX1 SMIM44 TGFBI ATP1B1 VPS54 NEDD4 CAMK1D BMPR2 GOLGA4 KIFC3 LDLRAD4 EIF4G3 EXOC4
DIP2C RBM47 GALNT10 COX8A MTDH PLEC ARL15 PRKCE BMPR1B PCED1B PCNX2 PACS1 VTI1A IQCB1 TGFBR2 TBL1X VMP1 PTPN12 PLEKHH2 KPNB1 IGF1R LARGE1 UBR3 CDC42SE2 SUCLG2
ANTXR1 CSGALNACT1 PALLD ABCC2 R3HDM2 OLA1 ARHGAP24 COP1 ADAMTS10 HSPA9 ALDH3A2 GLYR1 ZNRF3 DNAJC7 ADAR TESC WNK1 ZNF704 ALCAM IL6ST IKBIP AHI1 DENND4C SOS1 TLN2
LRBA VCAN RC3H1 EPB41L1 AK1 BLVRB TMEM245 DDX46 SMAD3 SMC1A MARCHF7 PLD5 ASCC3 ANXA4 DOCK5 NBEA CLASRP NCOR1 BRIP1 R3HDM1 CCND3 MAPK8 HIPK2 TMED10 EDN1
IREB2 TNPO3 PIAS1 KIF13A CDK6 NUMB OSBPL10 SMIM14 NECTIN2 NLN ASXL2 KMT2A FNDC3A BIRC6 HIBADH RALGAPA1 PTPRF PPARG ETF1 ZRANB3 GPD2 YWHAE SYNE2 LDHB FAF1
SHANK2 CCAR1 PNPT1 PDPR NMT1 RTTN PTRH2 KIDINS220 RAB6A SSH2 GOLM2 POLK AGAP1 TNRC18 PER2 PDXK TM4SF4 LMAN2 TBC1D8 SLC45A4 GPCPD1 PTPN4 COPA RICTOR UBAP2
WWTR1 ETV6 NPRL3 MSI2 ABTB2 EPB41L4A GPR39 RAPH1 CEP350 ZFR ITGA6 BRCA1 VCL MPHOSPH9 NCEH1 CSNK2A2 TTBK2 MYO9A GPHN EIF5B PLCB1 TMEM65 NTRK3 HNF1A TTC7A
EEF1D MGAT5 RARS1 NSD1 CNKSR3 SFXN5 MAP3K20 SLCO3A1 KTN1 SKIL KAT6B PRKCSH MYLK CHKA USP36 P3H2 CCDC57 PANK2 CHD9 CLCN7 KYNU PCNA ARID4B UBXN7 MAP3K14
PRICKLE2 POTEF LLGL2 PDE7A PSMF1 FGG SEMA3C LPP BICC1 EXT1 SMAD6 HP1BP3 ANK3 YWHAG ZMYM4 SRGAP2 CDKAL1 FMNL2 STAG2 PLCB4 KANSL1 DSPP JAG1 MZT2A SCFD1
RNF145 ZNF638 RSRC1 NCKAP1 GRIN2B PCDHB16 COX5A PTPRK MED13 ADGRA3 SCAMP2 LAMC1 SRRM2 IRS2 PDE1C PI4KA NEB MEIS2 SRPK2 ATP8B1 TRA2A SSR1 DYM PRSS23 RABEP1
CENPP SLC25A43 VAC14 MTHFD1L USP3 SLC25A2 PBX1 HDAC8 PPP1R13B ITSN2 EIF2S2 RAP1B SLC37A3 BPTF PDE8A SPATS2L BCAS3 PKP4 PIK3C2A MIA3 PDE3A KIF20B PDE8B PCSK6 TCF12
BFAR GALNT2 DCAF6 TMEM165 APP BRD3 PPP1R9A CCT5 RSBN1L PRRC2C TCOF1 RPS16 SLC22A3 RPL27A SNRPB PMEPA1 GAREM1 KDM3B ESRRA CKAP5 SQSTM1 RBFOX3 MGST1 USP15 EVA1C
NQO1 VPS13C WEE1 RNF13 COMMD1 FLNA TSLIG1 EVL ROBO1 GLB1 IL1R1 NOP58 MPRIP LSM14A FOXJ3 APPBP2 PPIG MORC4 FOXN2 STK24 RTN4RL2 SNRPA GFPT1 RAB1A BTAF1
DCDC2 PLCH1 STAT3 CCND1 MGLL TUBD1 ZNF518A HNRNPU HS2ST1 MGA TMBIM6 HELLS TOP2A LMBR1 ZNF609 UBE2D2 ATP1B3 SRRM1 TET3 SLA2 OTUD7B DICER1 SF3B1 STK38 SRSF10
CIAO2A CREBBP SAFB2 WDFY3 NFX1 WDR70 CHEK2 KDM2A DDB2 WWC2 SEL1L3 RMDN1 TGFBR3 TPR ZKSCAN1 EPC1 PRPF40B DYNC2H1 RREB1 ARHGAP11A SENP5 SMG1 RAB2A AQR ITGAV
AVPI1 RNASE3 MRTFA ERBIN ARHGAP11B ARFGEF3 DESI2 SETBP1 PLXNB2 CBFA2T2 OXSR1 PARD6B NR6A1 MAP7 IMMP1L ARFGEF1 IFT81 TMEM164 TTLL6 PHLPP1 VRK3 HELZ TRERF1 PCSK5 SLC3A2
PELP1 NUP210 ALG8 LAMB1 KDM4C ASXL1 HSPH1 DYNC1H1 QSER1 PHGDH SEC23IP RALGAPA2 TEX10 RAB3GAP2 ESRRG RFWD3 AOPEP DIAPH2 DDX5 METTL16 IBTK PTPRA IDH1 TET1 GMDS

Gene set: A549_Alendronate sodium trihydrate_1µM_24h
Alendronate sodium trihydrate 1µM perturbation in A549 cell line at 24h timepoint (Sci-Plex)
